Organism: Homo sapiens
Source: Enrichr library LINCS L1000 Chem Pert
Set type: genes differentially expressed after treatment with a drug or compound
Resource: https://clue.io/

Up-regulated or higher (63):
- IL17RC (interleukin 17 receptor C)
- APAF1 (apoptotic peptidase activating factor 1)
- IQGAP1 (IQ motif containing GTPase activating protein 1)
- COPS7B (COP9 signalosome subunit 7B)
- ALG12 (ALG12 alpha-1,6-mannosyltransferase)
- CRYGC (crystallin gamma C)
- TRIM13 (tripartite motif containing 13)
- TADA3 (transcriptional adaptor 3)
- DPY19L2P2 (DPY19L2 pseudogene 2)
- IL6ST (interleukin 6 cytokine family signal transducer)
- ACAT2 (acetyl-CoA acetyltransferase 2)
- CHIC2 (cysteine rich hydrophobic domain 2)
- DNPH1 (2'-deoxynucleoside 5'-phosphate N-hydrolase 1)
- FOXC2 (forkhead box C2)
- KCNJ16 (potassium inwardly rectifying channel subfamily J member 16)
- LIMK2 (LIM domain kinase 2)
- BTRC (beta-transducin repeat containing E3 ubiquitin protein ligase)
- PVR (PVR cell adhesion molecule)
- CACNB1 (calcium voltage-gated channel auxiliary subunit beta 1)
- LAMA2 (laminin subunit alpha 2)
- ITPKA (inositol-trisphosphate 3-kinase A)
- CRY2 (cryptochrome circadian regulator 2)
- PSG1 (pregnancy specific beta-1-glycoprotein 1)
- CBLL1 (Cbl proto-oncogene like 1)
- SUB1 (SUB1 regulator of transcription)
- DDO (D-aspartate oxidase)
- ADGRV1 (adhesion G protein-coupled receptor V1)
- CARMIL1 (capping protein regulator and myosin 1 linker 1)
- CEP85 (centrosomal protein 85)
- NSUN6 (NOP2/Sun RNA methyltransferase 6)
- NR3C1 (nuclear receptor subfamily 3 group C member 1)
- CRTC3 (CREB regulated transcription coactivator 3)
- KDM6A (lysine demethylase 6A)
- APLP1 (amyloid beta precursor like protein 1)
- ACOX1 (acyl-CoA oxidase 1)
- RPAIN (RPA interacting protein)
- NR4A3 (nuclear receptor subfamily 4 group A member 3)
- C11orf71 (chromosome 11 open reading frame 71)
- PKP3 (plakophilin 3)
- CMAS (cytidine monophosphate N-acetylneuraminic acid synthetase)
- ETF1 (eukaryotic translation termination factor 1)
- CBX3 (chromobox 3)
- PSIP1 (PC4 and SRSF1 interacting protein 1)
- PVALB (parvalbumin)
- APOE (apolipoprotein E)
- ALDOA (aldolase, fructose-bisphosphate A)
- ADI1 (acireductone dioxygenase 1)
- ITCH (itchy E3 ubiquitin protein ligase)
- COPS8 (COP9 signalosome subunit 8)
- KNOP1 (lysine rich nucleolar protein 1)
- C5 (complement C5)
- SMYD3 (SET and MYND domain containing 3)
- CCND2 (cyclin D2)
- CRYGB (crystallin gamma B)
- CDC40 (cell division cycle 40)
- SYNGR3 (synaptogyrin 3)
- AMDHD2 (amidohydrolase domain containing 2)
- TMEM97 (transmembrane protein 97)
- ADCY9 (adenylate cyclase 9)
- ARHGEF18 (Rho/Rac guanine nucleotide exchange factor 18)
- TFCP2 (transcription factor CP2)
- H2BC8 (H2B clustered histone 8)
- ITGA4 (integrin subunit alpha 4)

Down-regulated or lower (31):
- IFNA2 (interferon alpha 2)
- ARID1A (AT-rich interaction domain 1A)
- USP7 (ubiquitin specific peptidase 7)
- CLEC4M (C-type lectin domain family 4 member M)
- EHD1 (EH domain containing 1)
- PPAN (peter pan homolog)
- DDX49 (DEAD-box helicase 49)
- ZSCAN16 (zinc finger and SCAN domain containing 16)
- BABAM2 (BRISC and BRCA1 A complex member 2)
- AUP1 (AUP1 lipid droplet regulating VLDL assembly factor)
- ARHGAP35 (Rho GTPase activating protein 35)
- ZZEF1 (zinc finger ZZ-type and EF-hand domain containing 1)
- ZSCAN12 (zinc finger and SCAN domain containing 12)
- IGFBP1 (insulin like growth factor binding protein 1)
- GGCX (gamma-glutamyl carboxylase)
- JMJD6 (jumonji domain containing 6, arginine demethylase and lysine hydroxylase)
- ATP6V1A (ATPase H+ transporting V1 subunit A)
- MMP2 (matrix metallopeptidase 2)
- ZYX (zyxin)
- BAZ2A (bromodomain adjacent to zinc finger domain 2A)
- KLC2 (kinesin light chain 2)
- ASMT (acetylserotonin O-methyltransferase)
- BID (BH3 interacting domain death agonist)
- CASP10 (caspase 10)
- P2RY13 (purinergic receptor P2Y13)
- CYP1A1 (cytochrome P450 family 1 subfamily A member 1)
- ACTL6B (actin like 6B)
- DCT (dopachrome tautomerase)
- KIF5B (kinesin family member 5B)
- SOX11 (SRY-box transcription factor 11)
- ATF4 (activating transcription factor 4)

Gene list: CPC012 SKB 24H-BRD-K56196992-10.0
